Gene set: LJP006 MCF7 24H-AZD-8055-0.37
Species: Homo sapiens
Database: Enrichr library LINCS L1000 Chem Pert
Set type: genes differentially expressed after treatment with a drug or compound
Resource: https://clue.io/

Up-regulated or higher (79):
- ZDHHC11 (zDHHC palmitoyltransferase 11)
- ALDH3A1 (aldehyde dehydrogenase 3 family member A1)
- DAPK1 (death associated protein kinase 1)
- SPARC (secreted protein acidic and cysteine rich)
- SH3BGRL (SH3 domain binding glutamate rich protein like)
- RETREG1 (reticulophagy regulator 1)
- TMT1A (thiol methyltransferase 1A)
- FLNB (filamin B)
- ATP9A (ATPase phospholipid transporting 9A)
- H2AC6 (H2A clustered histone 6)
- GPX3 (glutathione peroxidase 3)
- GALC (galactosylceramidase)
- IGFBP7 (insulin like growth factor binding protein 7)
- MGLL (monoglyceride lipase)
- ITGA6 (integrin subunit alpha 6)
- NEAT1 (nuclear paraspeckle assembly transcript 1)
- MET (MET proto-oncogene, receptor tyrosine kinase)
- ERBB3 (erb-b2 receptor tyrosine kinase 3)
- HLA-DPA1 (major histocompatibility complex, class II, DP alpha 1)
- S100A12 (S100 calcium binding protein A12)
- IRS2 (insulin receptor substrate 2)
- PIGP (phosphatidylinositol glycan anchor biosynthesis class P)
- CYP3A5 (cytochrome P450 family 3 subfamily A member 5)
- WDTC1 (WD and tetratricopeptide repeats 1)
- CEACAM6 (CEA cell adhesion molecule 6)
- DEPP1 (DEPP autophagy regulator 1)
- LXN (latexin)
- HLA-E (major histocompatibility complex, class I, E)
- PGGHG (protein-glucosylgalactosylhydroxylysine glucosidase)
- ENPP2 (ectonucleotide pyrophosphatase/phosphodiesterase 2)
- ACKR3 (atypical chemokine receptor 3)
- SELENBP1 (selenium binding protein 1)
- PDLIM5 (PDZ and LIM domain 5)
- MMP7 (matrix metallopeptidase 7)
- C1QB (complement C1q B chain)
- CD44 (CD44 molecule (IN blood group))
- MAST4 (microtubule associated serine/threonine kinase family member 4)
- LTA4H (leukotriene A4 hydrolase)
- PNMA2 (PNMA family member 2)
- ST6GALNAC2 (ST6 N-acetylgalactosaminide alpha-2,6-sialyltransferase 2)
- CHI3L1 (chitinase 3 like 1)
- CD163 (CD163 molecule)
- ID4 (inhibitor of DNA binding 4)
- PPFIBP2 (PPFIB scaffold protein 2)
- CSRP2 (cysteine and glycine rich protein 2)
- FBN2 (fibrillin 2)
- HBP1 (HMG-box transcription factor 1)
- DNAJC12 (DnaJ heat shock protein family (Hsp40) member C12)
- PRUNE2 (prune homolog 2 with BCH domain)
- MTSS1 (MTSS I-BAR domain containing 1)
- MTMR11 (myotubularin related protein 11)
- RNASET2 (ribonuclease T2)
- TNFSF10 (TNF superfamily member 10)
- EFNA1 (ephrin A1)
- RNASE4 (ribonuclease A family member 4)
- CRISP3 (cysteine rich secretory protein 3)
- SELENOP (selenoprotein P)
- TKTL1 (transketolase like 1)
- TXNIP (thioredoxin interacting protein)
- C1QA (complement C1q A chain)
- FOXO4 (forkhead box O4)
- MAFB (MAF bZIP transcription factor B)
- CAST (calpastatin)
- ERBB4 (erb-b2 receptor tyrosine kinase 4)
- NAV2 (neuron navigator 2)
- EIF4B (eukaryotic translation initiation factor 4B)
- IFITM1 (interferon induced transmembrane protein 1)
- BEX1 (brain expressed X-linked 1)
- HOOK2 (hook microtubule tethering protein 2)
- QPCT (glutaminyl-peptide cyclotransferase)
- AKR1C3 (aldo-keto reductase family 1 member C3)
- NCOA2 (nuclear receptor coactivator 2)
- AZGP1 (alpha-2-glycoprotein 1, zinc-binding)
- HSD17B11 (hydroxysteroid 17-beta dehydrogenase 11)
- CTDSP2 (CTD small phosphatase 2)
- NEFL (neurofilament light chain)
- PNRC1 (proline rich nuclear receptor coactivator 1)
- PAN2 (poly(A) specific ribonuclease subunit PAN2)
- PIK3IP1 (phosphoinositide-3-kinase interacting protein 1)

Down-regulated or lower (53):
CLDN8, LOXL1, MELK, MYBL2, EBP, FAS, PKM, ODC1, HSPA8, TMEM47, GPI, RRM2, SLC20A1, S100A7, FAH, GREM1, PYCR1, SLC26A2, GINS2, FEN1, RFC2, SKP2, PPIF, BID, AK2,
BRCA1, EREG, CDC6, HOMER1, PSMC3, CDK2, RCAN1, ZNF331, SPTSSA, PCNA, DHCR7, CDK2AP1, CDC25A, TFRC, MRTO4, TK1, MDK, IFIT1, ENO1, RAB11FIP1, WSB2, EIF5A, NME1, ENOPH1, TUBG1,
TUBB, PNP, ACOT7
